Organism: Homo sapiens
Source: Enrichr library LINCS L1000 Chem Pert
Set type: genes differentially expressed after treatment with a drug or compound
Resource: https://clue.io/

Up-regulated or higher (40):
RFX1, ZNF148, SERPINB13, PLXDC1, EIF3A, CACYBP, AASS, MACIR, ANKRD12, PLXNA1, ADH5, CTF1, SSTR3, CPD, EPOR, ACTG1, SLC3A2, HMG20B, RFPL2, CD55, CASKIN2, DTL, PODXL, PPP1R14B, KIF25,
PTK2B, SOD2, RPAP1, SPINK2, CDV3, CEP76, G3BP2, AGER, IDH2, PLCE1, SNCA, RPL18, ATP6V0A1, AGFG2, PRX

Down-regulated or lower (49):
ABCC6 ABCC8 AOX1 APOC1 ARID5B ASAH1 BICD2 CBFA2T2 CCDC33 CCDC40 CCDC81 CCL5 CDC14A CEP57 CFAP68 COPZ2 CTBS CUL4B CYFIP1 DHRS2 DSN1 DTNA DYRK1A EAF2 EHMT1
ELSPBP1 F7 GAPDH GCG GNG5 GUCY1B1 HAVCR1 ITGB3BP KCND3 LHCGR LONRF3 MAGEB2 NPRL3 NTRK2 OR7A5 P2RY2 PIGF PWP1 RBM48 TAX1BP1 TSKU XBP1 ZNF821 ZNF862

Gene list: CPC001 HA1E 24H-zk 164015-10.0
